Organism: Homo sapiens
Source: Harmonizome dataset Tahoe Therapeutics Tahoe 100M Perturbation Atlas
Set type: drug perturbation
Association: gene-drug perturbation associations by differential expression of gene following drug perturbation
Measurement: gene expression by RNA-seq

Increased expression (100):
- PABPC1 (poly(A) binding protein cytoplasmic 1)
- NDRG1 (N-myc downstream regulated 1)
- VEGFA (vascular endothelial growth factor A)
- SERPINE1 (serpin family E member 1)
- SPARC (secreted protein acidic and cysteine rich)
- HSP90B1 (heat shock protein 90 beta family member 1)
- ACTG1 (actin gamma 1)
- GOLGA4 (golgin A4)
- P4HB (prolyl 4-hydroxylase subunit beta)
- HSP90AB1 (heat shock protein 90 alpha family class B member 1)
- LDHA (lactate dehydrogenase A)
- BNIP3L (BCL2 interacting protein 3 like)
- P4HA1 (prolyl 4-hydroxylase subunit alpha 1)
- ARRDC3 (arrestin domain containing 3)
- EEF2 (eukaryotic translation elongation factor 2)
- FTL (ferritin light chain)
- ENO1 (enolase 1)
- RABGEF1 (RAB guanine nucleotide exchange factor 1)
- TTC3 (tetratricopeptide repeat domain 3)
- LOXL2 (lysyl oxidase like 2)
- HILPDA (hypoxia inducible lipid droplet associated)
- INSIG1 (insulin induced gene 1)
- UBR5 (ubiquitin protein ligase E3 component n-recognin 5)
- GBE1 (1,4-alpha-glucan branching enzyme 1)
- TMEM165 (transmembrane protein 165)
- HNRNPA1 (heterogeneous nuclear ribonucleoprotein A1)
- SCD (stearoyl-CoA desaturase)
- NAV2 (neuron navigator 2)
- MMAB (metabolism of cobalamin associated B)
- ADM (adrenomedullin)
- LIMS1 (LIM zinc finger domain containing 1)
- RPS6 (ribosomal protein S6)
- SQSTM1 (sequestosome 1)
- NPM1 (nucleophosmin 1)
- RAB6A (RAB6A, member RAS oncogene family)
- POTEF (POTE ankyrin domain family member F)
- RBPJ (recombination signal binding protein for immunoglobulin kappa J region)
- UBA6 (ubiquitin like modifier activating enzyme 6)
- OGA (O-GlcNAcase)
- CAMTA1 (calmodulin binding transcription activator 1)
- KMT2C (lysine methyltransferase 2C)
- EIF1 (eukaryotic translation initiation factor 1)
- AKAP9 (A-kinase anchoring protein 9)
- RARS1 (arginyl-tRNA synthetase 1)
- PCBP2 (poly(rC) binding protein 2)
- ATP13A3 (ATPase 13A3)
- KTN1 (kinectin 1)
- JARID2 (jumonji and AT-rich interaction domain containing 2)
- DOCK5 (dedicator of cytokinesis 5)
- SDC4 (syndecan 4)
- NGLY1 (N-glycanase 1)
- BZW1 (basic leucine zipper and W2 domains 1)
- NOTCH2 (notch receptor 2)
- WASF2 (WASP family member 2)
- FOXJ3 (forkhead box J3)
- BHLHE40 (basic helix-loop-helix family member e40)
- CALU (calumenin)
- MYH9 (myosin heavy chain 9)
- MAP2K1 (mitogen-activated protein kinase kinase 1)
- ZCCHC7 (zinc finger CCHC-type containing 7)
- HERPUD1 (homocysteine inducible ER protein with ubiquitin like domain 1)
- CANX (calnexin)
- SEC61A1 (SEC61 translocon subunit alpha 1)
- RPL35A (ribosomal protein L35a)
- KPNB1 (karyopherin subunit beta 1)
- FNIP1 (folliculin interacting protein 1)
- ADAM17 (ADAM metallopeptidase domain 17)
- TPM3 (tropomyosin 3)
- FGFR1 (fibroblast growth factor receptor 1)
- GOLGB1 (golgin B1)
- RPL8 (ribosomal protein L8)
- APLP2 (amyloid beta precursor like protein 2)
- ANXA1 (annexin A1)
- SFTPA2 (surfactant protein A2)
- GOLGA2 (golgin A2)
- HSPA9 (heat shock protein family A (Hsp70) member 9)
- CSDE1 (cold shock domain containing E1)
- SRP54 (signal recognition particle 54)
- RNMT (RNA guanine-7 methyltransferase)
- TGFBI (transforming growth factor beta induced)
- PPP1R15A (protein phosphatase 1 regulatory subunit 15A)
- PGM3 (phosphoglucomutase 3)
- ZSWIM6 (zinc finger SWIM-type containing 6)
- ASPH (aspartate beta-hydroxylase)
- YWHAZ (tyrosine 3-monooxygenase/tryptophan 5-monooxygenase activation protein zeta)
- CTSB (cathepsin B)
- NKTR (natural killer cell triggering receptor)
- MTDH (metadherin)
- CCNL1 (cyclin L1)
- TMEM41B (transmembrane protein 41B)
- TMF1 (TATA element modulatory factor 1)
- TMED9 (transmembrane p24 trafficking protein 9)
- FBXO42 (F-box protein 42)
- APP (amyloid beta precursor protein)
- RPLP0 (ribosomal protein lateral stalk subunit P0)
- PTTG1IP (PTTG1 interacting protein)
- HSPD1 (heat shock protein family D (Hsp60) member 1)
- PTMA (prothymosin alpha)
- TMEM158 (transmembrane protein 158)
- FOSL1 (FOS like 1, AP-1 transcription factor subunit)

Decreased expression (100):
- FN1 (fibronectin 1)
- IGFBP3 (insulin like growth factor binding protein 3)
- HMGA2 (high mobility group AT-hook 2)
- CD44 (CD44 molecule (IN blood group))
- COL1A1 (collagen type I alpha 1 chain)
- EXT1 (exostosin glycosyltransferase 1)
- PARP14 (poly(ADP-ribose) polymerase family member 14)
- PSD3 (pleckstrin and Sec7 domain containing 3)
- GLIS3 (GLIS family zinc finger 3)
- CDH13 (cadherin 13)
- PLOD2 (procollagen-lysine,2-oxoglutarate 5-dioxygenase 2)
- OSMR (oncostatin M receptor)
- RIGI (RNA sensor RIG-I)
- STAT1 (signal transducer and activator of transcription 1)
- DPYD (dihydropyrimidine dehydrogenase)
- ALCAM (activated leukocyte cell adhesion molecule)
- TMSB10 (thymosin beta 10)
- PAPPA (pappalysin 1)
- DPYSL3 (dihydropyrimidinase like 3)
- LAMC1 (laminin subunit gamma 1)
- TFPI (tissue factor pathway inhibitor)
- FNDC3B (fibronectin type III domain containing 3B)
- PALLD (palladin, cytoskeletal associated protein)
- KLF7 (KLF transcription factor 7)
- LPP (LIM domain containing preferred translocation partner in lipoma)
- SLC39A14 (solute carrier family 39 member 14)
- FBN1 (fibrillin 1)
- MICAL2 (microtubule associated monooxygenase, calponin and LIM domain containing 2)
- CALD1 (caldesmon 1)
- TRPS1 (transcriptional repressor GATA binding 1)
- SP100 (SP100 nuclear body protein)
- RBMS3 (RNA binding motif single stranded interacting protein 3)
- ADAM12 (ADAM metallopeptidase domain 12)
- VCL (vinculin)
- MBNL1 (muscleblind like splicing regulator 1)
- ZC3HAV1 (zinc finger CCCH-type containing, antiviral 1)
- MAML2 (mastermind like transcriptional coactivator 2)
- ERRFI1 (ERBB receptor feedback inhibitor 1)
- TM4SF1 (transmembrane 4 L six family member 1)
- LTBP1 (latent transforming growth factor beta binding protein 1)
- CNTN5 (contactin 5)
- ZBTB20 (zinc finger and BTB domain containing 20)
- SAMD9 (sterile alpha motif domain containing 9)
- AHNAK (AHNAK nucleoprotein)
- DST (dystonin)
- ITGA2 (integrin subunit alpha 2)
- IL6ST (interleukin 6 cytokine family signal transducer)
- JAK2 (Janus kinase 2)
- PRELID2 (PRELI domain containing 2)
- MAP1B (microtubule associated protein 1B)
- MX2 (MX dynamin like GTPase 2)
- VCAN (versican)
- TIMP3 (TIMP metallopeptidase inhibitor 3)
- PLSCR1 (phospholipid scramblase 1)
- VEGFC (vascular endothelial growth factor C)
- SLC7A2 (solute carrier family 7 member 2)
- ITGA5 (integrin subunit alpha 5)
- EBF1 (EBF transcription factor 1)
- FTH1 (ferritin heavy chain 1)
- LOX (lysyl oxidase)
- TRIO (trio Rho guanine nucleotide exchange factor)
- IER3 (immediate early response 3)
- MAGI2 (membrane associated guanylate kinase, WW and PDZ domain containing 2)
- KIAA1217 (KIAA1217)
- ZFPM2 (zinc finger protein, FOG family member 2)
- WWTR1 (WW domain containing transcription regulator 1)
- CXCL8 (C-X-C motif chemokine ligand 8)
- CPQ (carboxypeptidase Q)
- CAV1 (caveolin 1)
- PDE4D (phosphodiesterase 4D)
- AOPEP (aminopeptidase O (putative))
- PIEZO2 (piezo type mechanosensitive ion channel component 2)
- NREP (neuronal regeneration related protein)
- PDLIM5 (PDZ and LIM domain 5)
- SEMA5A (semaphorin 5A)
- IFI6 (interferon alpha inducible protein 6)
- ELL2 (elongation factor for RNA polymerase II 2)
- SOD2 (superoxide dismutase 2)
- INHBA (inhibin subunit beta A)
- ANKRD28 (ankyrin repeat domain 28)
- IFIH1 (interferon induced with helicase C domain 1)
- FAT1 (FAT atypical cadherin 1)
- IFIT3 (interferon induced protein with tetratricopeptide repeats 3)
- ANTXR2 (ANTXR cell adhesion molecule 2)
- CAVIN1 (caveolae associated protein 1)
- SVIL (supervillin)
- UBC (ubiquitin C)
- VPS13B (vacuolar protein sorting 13 homolog B)
- KLF6 (KLF transcription factor 6)
- RBMS1 (RNA binding motif single stranded interacting protein 1)
- HMCN1 (hemicentin 1)
- HNRNPA2B1 (heterogeneous nuclear ribonucleoprotein A2/B1)
- NF1 (neurofibromin 1)
- LHFPL2 (LHFPL tetraspan subfamily member 2)
- CSGALNACT1 (chondroitin sulfate N-acetylgalactosaminyltransferase 1)
- DCBLD2 (discoidin, CUB and LCCL domain containing 2)
- FBXL7 (F-box and leucine rich repeat protein 7)
- GBP1 (guanylate binding protein 1)
- RAD21 (RAD21 cohesin complex component)
- DDX60L (DExD/H-box 60 like)

Set: Fedratinib (hydrochloride hydrate)_HS-578T
Fedratinib (hydrochloride hydrate) perturbation in HS-578T cell line (Tahoe Therapeutics)
